Organism: Homo sapiens
Source: Harmonizome dataset LINCS L1000 CMAP Chemical Perturbation Consensus Signatures
Set type: small molecule perturbation
Association: gene-small molecule associations by differential expression of gene following small molecule perturbation
Measurement: gene expression by L1000 assay

Increased expression (208):
HSP90B2P ITGB5 STK25 CDH13 KLK10 LRRFIP1 FARP2 RCOR1 SUN1 SS18L1 WDR26 KHSRP ACAP2 ZNF281 C2CD2L PRR36 CDK2 SGSM3 CHODL PTPRR RMND5A ERBB3 GLS2 NOL4 CHST1
NDUFA5 ADAP1 SLC38A1 CRYBG2 ZXDC PASK ARPC2 SFT2D2 SNED1 EIF4A2 MEX3D FUS KLK8 SPAG1 ZNF507 ZSWIM8 MC4R ATP6AP2 TFRC ARHGAP33 ZNF654 ANKS1B HOOK1 BSN FBXW7
DGS2 PI4KA USP1 SREBF2 HACD2 FEM1B VPS4B TAX1BP1 CBR1 ETS2 ZNF451 SMC4 E2F1 C14orf132 SEC24D MTERF4 KLK11 NUMB SH3BP5 YTHDF3 UBE3A SLC38A2 TMPRSS4 NT5E HDLBP
WNT4 TMEM168 HSD17B1 MOGAT2 MAP1S IL12A ETFDH KLHL20 PGRMC2 RAB17 TNNI3 OPTN MBNL1 STX1A RAP1A SYT13 MEF2D NPTX2 ZFAND5 SLC30A3 NAGK STK38L C6orf62 ITGB1BP2 EPRS1
ZNF671 CDC34 SERINC1 ERGIC2 DMPK MTDH WRAP73 BLZF1 TTC17 RAB2A DUSP11 DMWD TFAP2A SLC35A1 GAD2 SEC62 YIF1B OR12D3 CD46 ATAT1 SLC25A22 KDM5C GAS6 OS9 ENDOU
CSGALNACT2 FETUB PRG4 MYD88 INTS1 MRTFA ST6GALNAC5 EGR3 ENPP2 KLF8 GRHL2 GABRA5 SNX13 MICAL3 GAPDHS HSPB3 TRIP12 WNT5A SIN3B PKD1 ZNF432 LRRC31 RANBP9 PLXND1 ILKAP
RUNDC3A MAB21L4 EIF3E SAMD9 SND1 SAR1B DUSP4 KHDC4 OR2S2 CLK2 SGMS1 IGSF3 DDX3X EIF4H OVGP1 RAD21 AFF1 NRBF2 EGR4 DLK1 ACRV1 GUCA1A FBXO38 SEPTIN2 GOLGA5
PLAAT1 PRELID3B TWF1 VAMP7 GARS1 ITGA10 KDM6A CUL3 GLI3 DLGAP2 GPR37 TMBIM1 SEC24C DKFZP586I1420 ABI1 TYW2 EIF3M TEX2 SHTN1 NDUFA10 SIRT7 MARK3 API5 KCTD13 MED23
NTSR2 ZNF75D IFNA21 HOXD3 VCPKMT NT5DC3 IFNA4 HSD17B2

Decreased expression (241):
STXBP2 DLGAP5 PDLIM1 ASB13 LDAF1 HEY1 ETV3 ABHD14A MSMB ARHGAP15 NIPSNAP1 C12orf43 CPA3 ADAMTSL2 GEMIN7 FMO4 ESPN RARB KCNIP2 PAAF1 HDAC6 WSCD1 MRPL49 STEAP4 PUS7L
NME4 CXCL14 MT1X SLC27A2 SIX3 RAB8A NABP2 C8orf33 TRIM13 ZNF91 CEP295 SORD PTPRCAP PPM1H FZD2 DCAKD ZNF652 ANO10 C3orf18 FGF17 COX16 USP14 RNLS CYBA PROS1
SSTR5 OPA3 ATP7B ANGPTL7 MYL9 SACS SPN C1RL COX15 EPHA7 PRDX2 GLB1L ZNF385D SHOX2 TBC1D16 RIN2 PIGR PHC3 CORO2B DHRS12 NISCH TM9SF4 RABEPK GSR UNKL
FABP3 GPX3 LAIR2 GRTP1 KANK3 OGFOD1 TSPAN1 COG7 LEP ST6GALNAC2 LSM2 CCL21 ALG8 EFEMP2 RBMS3 ATP7A NEUROG1 CDC14B CENPX ANKRD40 HUNK C2CD2 KRT5 SLC37A4 TNK1
TBL1Y NPHS1 HHAT NDRG3 MDM4 CYP2F1 CD244 PIP4K2A CUEDC2 SSX3 MRGBP TRMO TNIK GATB TRAT1 SLC44A4 THNSL2 FLT3LG GATD3 BRD3 SLCO2A1 PECR TRPC3 EMILIN2 ASAP2
GEMIN6 IRF9 GPER1 SYDE1 TSKU ZIC4 EXOSC2 RBBP9 EDNRA VPS11 STAC PLA2G10 OSGEPL1 GMPR2 KCNJ15 BRD3OS NCF4 HAVCR1 ZBTB20 SYTL2 SPRY2 NOP14 CHRNB1 KCNJ12 MILR1
ADGRF5 CHD1L PDE6G ACSS3 CYP2R1 HLA-DRA SLC52A1 ZNF639 NACC2 TARS2 PFAS TTLL5 NAA40 ADRA2C LSM6 METTL2B NRIP2 FANCA ZCWPW1 CDK6 HYDIN BABAM2 CCDC57 LIN7A GGT5
ATF7 WFDC8 SUGCT GATC IFT22 LHFPL6 PIERCE1 IKZF4 TCTA HOXA6 KIAA0319L KCTD14 NXPE3 GPALPP1 LGALS3BP IRGQ LY6G5C ANOS1 SALL2 DIXDC1 AGR2 ENDOD1 SNRNP40 CD96 CYP2A13
OSM ZNF669 PLGRKT CYTL1 SIRT5 SLCO4C1 TMEM260 TUBGCP4 HOXA5 RAB3IL1 PI3 CXCL2 BUB1 LXN LRRN3 KRT6B WFDC2 UTP20 EMP3 FBN2 DBH PCBP4 ENSA TUBD1 TCTN3
PDE6B DUSP3 NOS2 CDKAL1 PLIN2 HERC6 CXCR3 HS1BP3 TMEM212 CXCR4 DYNLL1 MSANTD2 AKAP4 A4GALT SFXN1 MFAP4

Gene list: BRD-K64183190
